Organism: Homo sapiens
Source: Enrichr library LINCS L1000 Chem Pert
Set type: genes differentially expressed after treatment with a drug or compound
Resource: https://clue.io/

Up-regulated or higher (63):
TRIM13 BIRC2 NR0B2 C5 FUS C2CD5 UCP3 AKR1C2 CCL25 ESR1 EI24 ATN1 DNMT3L RNF34 INVS ERLIN1 SMNDC1 DYNC1LI2 CFH KCNQ1 CLEC4A AK2 NOTCH1 TFDP2 AMACR
CDHR1 CBLL1 CEP76 HNRNPA3 EPN2 SLC27A3 COLGALT2 MPZL1 CCND2 FBXO9 GTF2H3 PTK2B CXCL11 HERC6 CYBB DICER1 ADCYAP1 ARHGAP12 ADARB1 ZNF132 ASRGL1 CCDC144A NVL SSBP2 CAPN10
CCDC30 ADCY9 DDX31 ATF2 ADH5 PLCE1 PLPBP CPD KIF1B LSM14A CDH3 PLS1 SPICE1

Down-regulated or lower (22):
- ABHD2 (abhydrolase domain containing 2, acylglycerol lipase)
- ABHD5 (abhydrolase domain containing 5, lysophosphatidic acid acyltransferase)
- ANO10 (anoctamin 10)
- APBB2 (amyloid beta precursor protein binding family B member 2)
- ARHGAP25 (Rho GTPase activating protein 25)
- ASGR1 (asialoglycoprotein receptor 1)
- BBS7 (Bardet-Biedl syndrome 7)
- C19orf53 (chromosome 19 open reading frame 53)
- CCND3 (cyclin D3)
- CNOT4 (CCR4-NOT transcription complex subunit 4)
- COL18A1 (collagen type XVIII alpha 1 chain)
- DNAJC1 (DnaJ heat shock protein family (Hsp40) member C1)
- DPP6 (dipeptidyl peptidase like 6)
- EED (embryonic ectoderm development)
- EML3 (EMAP like 3)
- ETFDH (electron transfer flavoprotein dehydrogenase)
- ICAM3 (intercellular adhesion molecule 3)
- LPGAT1 (lysophosphatidylglycerol acyltransferase 1)
- PPP1R17 (protein phosphatase 1 regulatory subunit 17)
- QTMAN (queuosine-tRNA mannosyltransferase)
- TUBB6 (tubulin beta 6 class V)
- ZSWIM1 (zinc finger SWIM-type containing 1)

Gene list: CPC006 MCF7 6H-sirolimus-10.0
